Silenced gene: PRKAA1
Species: Homo sapiens
Database: CM4AI KOLF21J CRISPRi Gene Perturbation Atlas, Harmonizome

Up-regulated genes (233):
WDFY4 TTLL8 GFRA4 GAD2 PENK GSTT4 SMIM9 MYOCOS IL17B DYTN APLN NAA11 SMYD1 RAP1B TLR7 C4BPB TIGD3 PLEKHG1 ARL14EPL NOTCH2NLB HSPA12B ENTHD1 ASB4 CTSF UBE2U
ASGR2 DRD5 TFAP2A HES3 CBY3 USP30 MAGED4B ASB12 SPDYE4 NXPE1 ART4 DEFB136 XAF1 OR52N2 MR1 ERVW-1 CHST9 SCP2 CACNG1 GDF9 BOLA2 CLEC3A PTPRG KLK7 POU4F1
EPCIP SYCP2 TRPC7 DDRGK1 C2orf78 CST11 MAGEC3 CCER2 WDR27 ISM2 FGFBP2 IZUMO3 RP9 COPZ2 BICDL1 AMPD1 MINAR2 GABRA6 RNF148 PRSS33 CXorf65 TCOF1 DIO1 ABCG5 PTH
NRBP2 PF4 PCDHA7 RGSL1 WNT3A FOLR1 RHOA GPR33 CAMSAP3 GCM1 EXOC3L1 C18orf63 OLFML1 RASSF3 LGR4 TH DYNAP YLPM1 TACR2 RFWD3 OXSM HTR3E C11orf97 C1QTNF2 BMP7
LCN1 WFDC10A PATL1 FAM78A CMTM5 RBM41 SMAD2 TBX10 RASGRP3 SHOX2 NDST4 FASTKD2 NACA2 COQ10A MSX1 PRODH2 IL7R CIDEA IMPG1 SLC38A8 HHLA2 FCAR BIRC3 THG1L LRG1
OR1C1 SLC6A4 CBX5 KRT86 SF3A3 KLB FATE1 CSTA LYL1 GADL1 HMX1 MS4A15 TBC1D2B GH1 TSHR ZCRB1 H3C3 NR0B1 CATSPERH PDC NDFIP1 ASCL2 BMF NUDT11 SPATA31C1
GSDME STARD3NL MICU3 SCAF1 TREH MS4A3 KCNIP3 COX7A1 EXOC1L ADRB1 LYZL6 POGLUT3 CCL25 AMY1A SLITRK6 PADI1 OPRL1 KLRF1 VXN C20orf204 POTEI NOL3 ANKRD53 TCAP CCDC89
SLC25A31 LGALS14 PRR29 DLX2 OSR1 GDF7 CGB7 AVPR1A SPOCK2 PPBP NKX6-2 AKR1B15 KCNA7 PAX9 PDCD7 AKR1C8 LRRD1 SIDT1 MARCOL HCRTR2 VEGFD CRYBB3 VMO1 SEC14L3 GJD4
MOCS1 TMEM71 HSD11B1L SPATA31C2 SLC22A11 TEX52 GABRG1 HDGF PCDHGB3 KCNS2 SNX19 SIRPG RNF183 SMIM43 XG TUBA3D PAX2 PDZRN4 LRRC23 LOXL4 ANKRD62 THTPA ST6GALNAC2 C5orf46 SOAT2
ESF1 GLYATL3 PRR35 MYBPC3 SQOR GGT1 INTS12 GALNT5
